Gene list: AD-33-YW85_0.1uM
Species: Homo sapiens
Database: Harmonizome dataset NIBR DRUG-seq U2OS MoA Box Gene Expression Profiles
Description: Dose=0.1uM, (3-Aminopropyl)(n-butyl)phosphinic acid (Novartis, 130021)
Link: https://pubchem.ncbi.nlm.nih.gov/compound/130021
Set type: drug perturbation
Association: gene-drug perturbation associations by differential expression of gene following drug perturbation
Measurement: gene expression by RNA-seq

Increased expression (17):
- PDIA4 (protein disulfide isomerase family A member 4)
- TPI1 (triosephosphate isomerase 1)
- FKBP1A (FKBP prolyl isomerase 1A)
- RPS16 (ribosomal protein S16)
- NT5DC2 (5'-nucleotidase domain containing 2)
- ATP13A5 (ATPase 13A5)
- PPDPF (pancreatic progenitor cell differentiation and proliferation factor)
- ABHD14B (abhydrolase domain containing 14B)
- ATP5MC1 (ATP synthase membrane subunit c locus 1)
- FUOM (fucose mutarotase)
- ARL14 (ARF like GTPase 14)
- SERP1 (stress associated endoplasmic reticulum protein 1)
- VAPA (VAMP associated protein A)
- CDC20 (cell division cycle 20)
- SLC12A7 (solute carrier family 12 member 7)
- CD300LB (CD300 molecule like family member b)
- SHANK3 (SH3 and multiple ankyrin repeat domains 3)

Decreased expression (3):
- RNF149 (ring finger protein 149)
- SON (SON DNA and RNA binding protein)
- MAPRE1 (microtubule associated protein RP/EB family member 1)
